Set: CRCGN012_HEPG2_24H:O08
Species: Homo sapiens
Database: Harmonizome dataset Carcinogenome Chemical Perturbation Carcinogenicity Signatures
Description: hydrochlorothiazide 19.8 um perturbation at 24 h in HEPG2 (Carcinogenome)
Set type: small molecule perturbation
Association: gene-small molecule perturbation associations by differential expression of gene following small molecule perturbation
Measurement: gene expression by L1000 assay

Increased expression (38):
ZNF589 PPP2R5E RRS1 UBQLN2 CHN1 INPP4B MLLT11 SOCS2 PNKP CCL2 DDX42 MYLK EPHA3 DNMT3A ST3GAL5 CIAO3 CEBPZ SNAP25 PACSIN3 HSPA1A AKT1 PRR15L NOTCH1 TLR4 AMDHD2
GPER1 WDTC1 JADE2 DDR2 MOK BMX PRRX1 PMM2 NLRP2 E2F2 PIGB CNN3 IRF2

Decreased expression (24):
- CASP7 (caspase 7)
- MRPS2 (mitochondrial ribosomal protein S2)
- GOLT1B (golgi transport 1B)
- DHRS7 (dehydrogenase/reductase 7)
- ST6GALNAC2 (ST6 N-acetylgalactosaminide alpha-2,6-sialyltransferase 2)
- KDM3A (lysine demethylase 3A)
- CDC20 (cell division cycle 20)
- ADI1 (acireductone dioxygenase 1)
- OXA1L (OXA1L mitochondrial inner membrane insertase)
- EIF5 (eukaryotic translation initiation factor 5)
- NT5DC2 (5'-nucleotidase domain containing 2)
- GNAS (GNAS complex locus)
- HLA-DMA (major histocompatibility complex, class II, DM alpha)
- HMGCS1 (3-hydroxy-3-methylglutaryl-CoA synthase 1)
- FBXL12 (F-box and leucine rich repeat protein 12)
- TLCD3A (TLC domain containing 3A)
- CCNB1 (cyclin B1)
- CNDP2 (carnosine dipeptidase 2)
- ITGB1BP1 (integrin subunit beta 1 binding protein 1)
- MKRN2 (makorin ring finger protein 2)
- TM9SF3 (transmembrane 9 superfamily member 3)
- SEC13 (SEC13 homolog, nuclear pore and COPII component)
- ACOT9 (acyl-CoA thioesterase 9)
- NUP85 (nucleoporin 85)
